Organism: Homo sapiens
Source: Harmonizome dataset LINCS L1000 CMAP Signatures of Differentially Expressed Genes for Small Molecules
Set type: small molecule perturbation
Association: gene-small molecule associations by differential expression of gene following small molecule perturbation
Measurement: gene expression by L1000 assay

Increased expression (76):
- CCN1 (cellular communication network factor 1)
- DNAJC12 (DnaJ heat shock protein family (Hsp40) member C12)
- SERPINE1 (serpin family E member 1)
- ANXA3 (annexin A3)
- CDC42 (cell division cycle 42)
- DENND5A (DENN domain containing 5A)
- RGS4 (regulator of G protein signaling 4)
- ACTN1 (actinin alpha 1)
- UGCG (UDP-glucose ceramide glucosyltransferase)
- SQOR (sulfide quinone oxidoreductase)
- ITGA6 (integrin subunit alpha 6)
- CCN2 (cellular communication network factor 2)
- VNN1 (vanin 1)
- BEX1 (brain expressed X-linked 1)
- RHOB (ras homolog family member B)
- F2RL1 (F2R like trypsin receptor 1)
- MBOAT7 (membrane bound acylglycerophosphatidylinositol O-acyltransferase MBOAT7)
- SOX4 (SRY-box transcription factor 4)
- SIK1 (salt inducible kinase 1)
- L1CAM (L1 cell adhesion molecule)
- CXCR4 (C-X-C motif chemokine receptor 4)
- ADD3 (adducin 3)
- CLDN4 (claudin 4)
- SMAD3 (SMAD family member 3)
- CHIC2 (cysteine rich hydrophobic domain 2)
- GAL (galanin and GMAP prepropeptide)
- CENPE (centromere protein E)
- DDR1 (discoidin domain receptor tyrosine kinase 1)
- HNRNPL (heterogeneous nuclear ribonucleoprotein L)
- PHLDA2 (pleckstrin homology like domain family A member 2)
- MAFF (MAF bZIP transcription factor F)
- TSC22D2 (TSC22 domain family member 2)
- KRT19 (keratin 19)
- PLAC8 (placenta associated 8)
- EAPP (E2F associated phosphoprotein)
- TP53I3 (tumor protein p53 inducible protein 3)
- ST14 (ST14 transmembrane serine protease matriptase)
- NEDD9 (neural precursor cell expressed, developmentally down-regulated 9)
- NPC1 (NPC intracellular cholesterol transporter 1)
- EPCAM (epithelial cell adhesion molecule)
- RFK (riboflavin kinase)
- FOLR1 (folate receptor alpha)
- SHTN1 (shootin 1)
- AREG (amphiregulin)
- DUSP5 (dual specificity phosphatase 5)
- ARPP19 (cAMP regulated phosphoprotein 19)
- GLIPR1 (GLI pathogenesis related 1)
- EPHA2 (EPH receptor A2)
- CASP10 (caspase 10)
- SFN (stratifin)
- STX3 (syntaxin 3)
- WAC (WW domain containing adaptor with coiled-coil)
- EZR (ezrin)
- FLNB (filamin B)
- GBP1 (guanylate binding protein 1)
- MAP7 (microtubule associated protein 7)
- KLF6 (KLF transcription factor 6)
- PDLIM5 (PDZ and LIM domain 5)
- CXCL8 (C-X-C motif chemokine ligand 8)
- CD55 (CD55 molecule (Cromer blood group))
- 1060P11.3
- TM4SF1 (transmembrane 4 L six family member 1)
- DUSP1 (dual specificity phosphatase 1)
- THBS1 (thrombospondin 1)
- GPRC5A (G protein-coupled receptor class C group 5 member A)
- ATF3 (activating transcription factor 3)
- TEX10 (testis expressed 10)
- FOSL2 (FOS like 2, AP-1 transcription factor subunit)
- KRT6B (keratin 6B)
- LDOC1 (LDOC1 regulator of NFKB signaling)
- DDX21 (DExD-box helicase 21)
- SLC25A13 (solute carrier family 25 member 13)
- CD24 (CD24 molecule)
- AKAP12 (A-kinase anchoring protein 12)
- VPS37B (VPS37B subunit of ESCRT-I)
- FOSL1 (FOS like 1, AP-1 transcription factor subunit)

Decreased expression (50):
- AGT (angiotensinogen)
- C14orf132 (chromosome 14 open reading frame 132)
- CEBPA (CCAAT enhancer binding protein alpha)
- CFB (complement factor B)
- CHAC1 (ChaC glutathione specific gamma-glutamylcyclotransferase 1)
- CIAPIN1 (cytokine induced apoptosis inhibitor 1)
- CITED2 (Cbp/p300 interacting transactivator with ED-rich tail 2)
- COL15A1 (collagen type XV alpha 1 chain)
- COL1A2 (collagen type I alpha 2 chain)
- COL21A1 (collagen type XXI alpha 1 chain)
- COL6A2 (collagen type VI alpha 2 chain)
- CPD (carboxypeptidase D)
- CX3CR1 (C-X3-C motif chemokine receptor 1)
- CYBA (cytochrome b-245 alpha chain)
- DHFR (dihydrofolate reductase)
- EML1 (EMAP like 1)
- ENPP2 (ectonucleotide pyrophosphatase/phosphodiesterase 2)
- EPHX1 (epoxide hydrolase 1)
- F13A1 (coagulation factor XIII A chain)
- FAXDC2 (fatty acid hydroxylase domain containing 2)
- FBLN1 (fibulin 1)
- FGG (fibrinogen gamma chain)
- GLUL (glutamate-ammonia ligase)
- GNA15 (G protein subunit alpha 15)
- GPM6B (glycoprotein M6B)
- GULP1 (GULP PTB domain containing engulfment adaptor 1)
- IFITM1 (interferon induced transmembrane protein 1)
- IGL (immunoglobulin lambda locus)
- IL17RB (interleukin 17 receptor B)
- LPAR6 (lysophosphatidic acid receptor 6)
- LRRC17 (leucine rich repeat containing 17)
- MAF (MAF bZIP transcription factor)
- MSH6 (mutS homolog 6)
- MYBPC1 (myosin binding protein C1)
- NIBAN1 (niban apoptosis regulator 1)
- PAPSS2 (3'-phosphoadenosine 5'-phosphosulfate synthase 2)
- PLPP3 (phospholipid phosphatase 3)
- PLXND1 (plexin D1)
- RNF130 (ring finger protein 130)
- SCGB2A1 (secretoglobin family 2A member 1)
- SERPINF1 (serpin family F member 1)
- SHB (SH2 domain containing adaptor protein B)
- SMAD6 (SMAD family member 6)
- SPDEF (SAM pointed domain containing ETS transcription factor)
- ST6GAL1 (ST6 beta-galactoside alpha-2,6-sialyltransferase 1)
- TCFL5 (transcription factor like 5)
- TMEM158 (transmembrane protein 158)
- TP63 (tumor protein p63)
- VDAC1 (voltage dependent anion channel 1)
- WNT5A (Wnt family member 5A)

Set: BRD-K47869605_-666_HEPG2_6.0_h_10.0_um
